Organism: Homo sapiens
Source: Harmonizome dataset NIBR DRUG-seq U2OS MoA Box Gene Expression Profiles
Set type: drug perturbation
Association: gene-drug perturbation associations by differential expression of gene following drug perturbation
Measurement: gene expression by RNA-seq

Increased expression (61):
RPL31 RPL38 KRTAP2-3 RPS16 RPL19 EEF1D RPLP2 NME1 UQCR10 RPS21 XAGE1A NDUFAF8 DAD1 FSTL4 TMEM147 RPL13A CCND2 ZNF90 RPL32 RPS27 RPL27 RPS15 RPL36 RPLP1 IGFL2
RPL34 RPS15A RPL12 RPL35 NME1-NME2 CD63 RPS28 UPP1 ATOX1 NBEAL1 FAU RPS20 PQBP1 RPL28 RPL37 RPL15 S100A6 UBA52 RPL37A FDXR RPS19BP1 RPL7A AQP3 BOLA2B UROD
EBNA1BP2 RPS11 GFI1B FSD1L SLC2A3 NDUFS3 POLR2L POLR2F SUGCT POLR2J TXNL4A

Decreased expression (37):
- STMN1 (stathmin 1)
- DHRS2 (dehydrogenase/reductase 2)
- HBP1 (HMG-box transcription factor 1)
- SERPINE1 (serpin family E member 1)
- RRM2 (ribonucleotide reductase regulatory subunit M2)
- MAF1 (MAF1 negative regulator of RNA polymerase III)
- TPM1 (tropomyosin 1)
- NNMT (nicotinamide N-methyltransferase)
- CPA4 (carboxypeptidase A4)
- CLPTM1L (CLPTM1 like)
- SMIM29 (small integral membrane protein 29)
- PCNX3 (pecanex 3)
- CRYAB (crystallin alpha B)
- CENPM (centromere protein M)
- SPSB3 (splA/ryanodine receptor domain and SOCS box containing 3)
- TMSB4X (thymosin beta 4 X-linked)
- GPRC5A (G protein-coupled receptor class C group 5 member A)
- ZNF395 (zinc finger protein 395)
- ID1 (inhibitor of DNA binding 1)
- MCM7 (minichromosome maintenance complex component 7)
- CITED2 (Cbp/p300 interacting transactivator with ED-rich tail 2)
- RNF5 (ring finger protein 5)
- SIX5 (SIX homeobox 5)
- PMEPA1 (prostate transmembrane protein, androgen induced 1)
- CARHSP1 (calcium regulated heat stable protein 1)
- PINK1 (PTEN induced kinase 1)
- MMP14 (matrix metallopeptidase 14)
- COL1A1 (collagen type I alpha 1 chain)
- MAP3K7CL (MAP3K7 C-terminal like)
- TAF8 (TATA-box binding protein associated factor 8)
- SEMA7A (semaphorin 7A (JohnMiltonHagen blood group))
- CTSL (cathepsin L)
- PDXK (pyridoxal kinase)
- SUN2 (Sad1 and UNC84 domain containing 2)
- SPOP (speckle type BTB/POZ protein)
- PMF1-BGLAP (PMF1-BGLAP readthrough)
- CAV1 (caveolin 1)

Gene set: AB-27-LS15_10uM
Dose=10uM, bisindolylmaleimide VIII, Protein Kinase C (PKC) Inhibitors;Non-Steroidal Antiinflammatory Drugs targeting CAMK2D, PRKCA (Novartis, 2403)
Link: https://pubchem.ncbi.nlm.nih.gov/compound/2403
